# ZMYND8

Organism: Homo sapiens
Source: Harmonizome dataset CM4AI KOLF21J CRISPRi Gene Perturbation Atlas
Set type: gene perturbation
Association: gene-gene perturbation associations by differential expression of gene A following perturbation of gene B
Measurement: gene expression by RNA-seq

zinc finger, MYND-type containing 8. The protein encoded by this gene is a receptor for activated C-kinase (RACK) protein. The encoded protein has been shown to bind in vitro to activated protein kinase C beta I. In addition, this protein is a cutaneous T-cell lymphoma-associated antigen. Finally, the protein contains a bromodomain and two zinc fingers, and is thought to be a transcriptional regulator. Multiple transcript variants encoding several different isoforms have been found for this gene. [provided by RefSeq, Jul 2008] (NCBI Entrez Gene Database, 23613)

Increased expression (248):
ABCC11, PLA2G12B, PTPN20, FSHR, PADI4, IL19, TNS4, FIBIN, OTOF, MCHR1, KLF1, FGF6, TNMD, MFSD6L, CMPK2, FGL1, CFAP126, CIMAP1D, ADGRD1, HAPLN2, ITGAM, ARMCX5-GPRASP2, KHDC1L, FAM9C, FAM181B,
MPP4, SPHK1, CCIN, TSHZ1, AVP, MMP20, B3GNT6, MS4A5, PCDHA7, RNF183, OR5A1, C5orf46, IFITM10, APOH, MYOZ2, ESM1, TMEM88, TRIM31, VWC2L, TMEM40, ASB9, ALPK2, IRX1, GPR37L1, CD3E,
CD22, DTHD1, WFDC11, PCDHA2, CPB1, VSTM2A, CXorf65, LRRC14B, PRR18, SOX18, HES3, TNNI1, EXOC3L4, PRSS41, GABARAPL2, C1QTNF9, PARP3, TXNDC2, CD14, HEATR9, PAX2, PAX3, PAX7, SLC9A2, KLRF1,
DYNAP, F7, P2RY6, NCKAP1L, CA1, LRRC71, GABRA4, REELD1, TYRP1, PDE6C, RASL10A, FGFBP1, IL1R2, CHRND, C11orf42, SEPTIN14, KLK3, COL6A5, ABLIM3, HRCT1, IL1B, COMT, CCL15, DRD3, DIPK1C,
GPR149, MEFV, CSF1R, S100A3, C8G, H2BC1, CALHM5, LORICRIN, MOS, CLEC4A, DAW1, SCRIB, GPR65, NT5C1B, ANGPTL8, CDH17, PDCD1LG2, H3-5, CCDC198, ITGB7, FGG, KCNA5, CYP1A1, CEACAM16, BRDT,
SMPD3, SRD5A2, PLGLB2, ZP2, SMARCE1, PDC, PLN, ANKRD62, ALOX15B, NFILZ, ROM1, ANKRD33, ANKRD63, RSPH10B2, PNLIPRP1, PCDHGB2, CHI3L2, LRRC38, MZB1, MT1A, GP2, ADCY4, EMC3, DDX43, RIPK4,
HDAC2, RPS11, AIFM2, CD72, MBTPS1, CERS4, BAG5, RPS16, OTOP2, MLANA, PSENEN, KLF3, TCEAL4, FBXL2, WDR76, WDR83, VPS36, U2AF2, ADPRM, ZNF391, MRM3, NAIF1, INO80D, SNRPD2, TMEM222,
NODAL, SSX2IP, C16orf86, SUMO2, SIVA1, DNAJC9, MYH3, EMP1, SLC1A5, ASB18, SLC2A2, TMEM82, PPIE, MYO7A, RSBN1L, SIRT5, PTTG1, ATG5, RPS2, ACTL10, TMOD4, ACTA1, CARD9, CHRNB3, HSH2D,
BTBD19, SLC35F3, TRMT44, TWNK, GFY, ASCL3, COX8A, NDST3, NPNT, SCARA5, MYNN, RPSA, CACNA1F, NAA50, RIPOR3, GEMIN4, ABI1, NDUFB1, MUC1, SGO1, KLHL22, RDH11, FHOD1, ZNF416, TPGS1,
PIP5KL1, RABL2A, NEIL2, CFAP161, HNRNPD, NSUN5, NDUFAB1, OPN3, C1orf174, VAT1, ZMYND19, UBE2R2, SNX33, CDV3, KIF26A, OSBPL9, NFKBIE, PCBD2, RPL36, RNASEH2B, NLRP1, C2orf15, ZNF280D

Decreased expression (114):
- NTMT2 (N-terminal Xaa-Pro-Lys N-methyltransferase 2)
- DPEP1 (dipeptidase 1)
- EPHX4 (epoxide hydrolase 4)
- GPR183 (G protein-coupled receptor 183)
- ZNF165 (zinc finger protein 165)
- CNR2 (cannabinoid receptor 2)
- NUP153 (nucleoporin 153)
- PDE1C (phosphodiesterase 1C)
- ZNF322 (zinc finger protein 322)
- MIA (MIA SH3 domain containing)
- MIER1 (MIER1 transcriptional regulator)
- PLA2G4D (phospholipase A2 group IVD)
- IMPG1 (interphotoreceptor matrix proteoglycan 1)
- ZNF436 (zinc finger protein 436)
- GCOM1 (GCOM1, MYZAP-POLR2M combined locus)
- HHEX (hematopoietically expressed homeobox)
- C9orf57 (chromosome 9 open reading frame 57)
- TMEM213 (transmembrane protein 213)
- VPREB3 (V-set pre-B cell surrogate light chain 3)
- NXPH4 (neurexophilin 4)
- SPON2 (spondin 2)
- MUC6 (mucin 6, oligomeric mucus/gel-forming (gene/pseudogene))
- UCP3 (uncoupling protein 3)
- CSMD3 (CUB and Sushi multiple domains 3)
- SLC7A9 (solute carrier family 7 member 9)
- GPR146 (G protein-coupled receptor 146)
- P2RX1 (purinergic receptor P2X 1)
- TBXA2R (thromboxane A2 receptor)
- PHF24 (PHD finger protein 24)
- ARG1 (arginase 1)
- SAPCD1 (suppressor APC domain containing 1)
- MAS1 (MAS1 proto-oncogene, G protein-coupled receptor)
- SLC25A34 (solute carrier family 25 member 34)
- HLA-DOB (major histocompatibility complex, class II, DO beta)
- IDI2 (isopentenyl-diphosphate delta isomerase 2)
- ADAM2 (ADAM metallopeptidase domain 2)
- HCLS1 (hematopoietic cell-specific Lyn substrate 1)
- PYDC1 (pyrin domain containing 1)
- ZEB1 (zinc finger E-box binding homeobox 1)
- ZNF598 (zinc finger protein 598, E3 ubiquitin ligase)
- THEM4 (thioesterase superfamily member 4)
- HAX1 (HCLS1 associated protein X-1)
- ENPP2 (ectonucleotide pyrophosphatase/phosphodiesterase 2)
- SYT17 (synaptotagmin 17)
- TRIP13 (thyroid hormone receptor interactor 13)
- NKAIN3 (sodium/potassium transporting ATPase interacting 3)
- SPINK5 (serine peptidase inhibitor Kazal type 5)
- ST6GALNAC5 (ST6 N-acetylgalactosaminide alpha-2,6-sialyltransferase 5)
- ARHGEF4 (Rho guanine nucleotide exchange factor 4)
- IFT122 (intraflagellar transport 122)
- SPATA2L (spermatogenesis associated 2 like)
- PRLR (prolactin receptor)
- ALK (ALK receptor tyrosine kinase)
- UBE2E3 (ubiquitin conjugating enzyme E2 E3)
- F11 (coagulation factor XI)
- LPP (LIM domain containing preferred translocation partner in lipoma)
- TCIRG1 (T cell immune regulator 1, ATPase H+ transporting V0 subunit a3)
- GFM2 (GTP dependent ribosome recycling factor mitochondrial GFM2)
- PCDH11X (protocadherin 11 X-linked)
- YY1AP1 (YY1 associated protein 1)
- KCNQ5 (potassium voltage-gated channel subfamily Q member 5)
- MAP10 (microtubule associated protein 10)
- HOOK1 (hook microtubule tethering protein 1)
- IER2 (immediate early response 2)
- SAXO4 (stabilizer of axonemal microtubules 4)
- ACVR1C (activin A receptor type 1C)
- GIGYF2 (GRB10 interacting GYF protein 2)
- IDUA (alpha-L-iduronidase)
- SQSTM1 (sequestosome 1)
- ACKR4 (atypical chemokine receptor 4)
- CDCA4 (cell division cycle associated 4)
- CFAP52 (cilia and flagella associated protein 52)
- LOC124904542 (uncharacterized LOC124904542)
- TJP2 (tight junction protein 2)
- STAC2 (SH3 and cysteine rich domain 2)
- MYO1F (myosin IF)
- TCTN3 (tectonic family member 3)
- RIT2 (Ras like without CAAX 2)
- PLXNA3 (plexin A3)
- GABRA2 (gamma-aminobutyric acid type A receptor subunit alpha2)
- CFAP100 (cilia and flagella associated protein 100)
- SERINC1 (serine incorporator 1)
- RAD51AP1 (RAD51 associated protein 1)
- TSGA10 (testis specific 10)
- CEP72 (centrosomal protein 72)
- LRIG3 (leucine rich repeats and immunoglobulin like domains 3)
- LIG4 (DNA ligase 4)
- OXNAD1 (oxidoreductase NAD binding domain containing 1)
- MCEE (methylmalonyl-CoA epimerase)
- TRIO (trio Rho guanine nucleotide exchange factor)
- MRPS18B (mitochondrial ribosomal protein S18B)
- PTPN13 (protein tyrosine phosphatase non-receptor type 13)
- ZNF75D (zinc finger protein 75D)
- CYP2R1 (cytochrome P450 family 2 subfamily R member 1)
- AP3B1 (adaptor related protein complex 3 subunit beta 1)
- SMAD2 (SMAD family member 2)
- SOCS4 (suppressor of cytokine signaling 4)
- BTBD2 (BTB domain containing 2)
- PCDHA4 (protocadherin alpha 4)
- UST (uronyl 2-sulfotransferase)
- B2M (beta-2-microglobulin)
- FIBCD1 (fibrinogen C domain containing 1)
- FAM120A (family with sequence similarity 120 member A)
- C12orf43 (chromosome 12 open reading frame 43)
- UNC5A (unc-5 netrin receptor A)
- MRPS35 (mitochondrial ribosomal protein S35)
- SMIM24 (small integral membrane protein 24)
- CDHR2 (cadherin related family member 2)
- TRMT1L (tRNA methyltransferase 1L)
- ACSS1 (acyl-CoA synthetase short chain family member 1)
- SPDYA (speedy/RINGO cell cycle regulator family member A)
- PAN2 (poly(A) specific ribonuclease subunit PAN2)
- ATP6V1E2 (ATPase H+ transporting V1 subunit E2)
- MAP3K10 (mitogen-activated protein kinase kinase kinase 10)
